# C3

Organism: Homo sapiens
Source: Harmonizome dataset LINCS L1000 CMAP CRISPR Knockout Consensus Signatures
Set type: gene perturbation
Association: gene-gene associations by differential expression of gene A following perturbation of gene B
Measurement: gene expression by L1000 assay

complement component 3. Complement component C3 plays a central role in the activation of complement system. Its activation is required for both classical and alternative complement activation pathways. A peptide (C3a) derived from the encoded protein has antimicrobial activity, so people with C3 deficiency are susceptible to bacterial infection. [provided by RefSeq, Nov 2014] (NCBI Entrez Gene Database, 718)

Increased expression (250):
HBB, HOPX, PLK1, CA2, HS2ST1, CRIP2, FABP1, PRKD3, DPYSL3, RPA3, SPARC, ADO, BGN, PTPRZ1, RCN2, THBS2, CXCL14, SLC5A6, DNAJA3, MAP7, DSG1, CD200, RNASE6, HMMR, F2RL1,
ID4, RAPGEF5, PLN, BPHL, CFH, CD36, SDC1, GBP1, ADGRG6, LAPTM4B, SPC25, GCH1, HSPA13, GREM1, CDCA4, ESD, BCHE, EMP2, LGALS4, CRELD2, MOCS2, LORICRIN, DCXR, RPP40, SPON1,
XPO7, GGH, CASP1, NRN1, HEY1, ACAT2, TXNDC9, DYNLT1, FILIP1L, PCK1, NID1, ADAT1, SLC39A8, CNPY3, CLIC5, SLC35E2B, PDE4B, ATRAID, RUVBL1, SULF1, PLPBP, EDNRB, CD300A, SLC27A2, CDCA3,
ECI2, LAGE3, NVL, AQP1, CXADR, FABP4, CEP15, KIF20A, ITPRID2, THBD, PON3, HAT1, UGT2B17, FBXO28, IL13RA2, LSM5, WT1, LAMP5, FRZB, PRKACB, TIA1, S100A8, AREG, SAR1B, ACADM,
LMCD1, GEMIN2, ANKS1B, NEBL, DLGAP5, AQP3, CTSS, SCRG1, PMS1, NETO2, OIP5, NQO2, DLEU1, NHS, FZD5, IDE, TMX1, DHCR7, KRT1, ZDHHC4, CLEC2B, TYRP1, SPTSSA, PPA2, PPP2R5C,
GSTA4, GJA1, DLAT, ATIC, HEPH, DKK3, WIPF1, ANOS1, GLO1, EIF3J, CR2, RNASEH2A, EXO1, CALML3, DAXX, KRCC1, ARHGAP15, IVNS1ABP, XRCC5, PSMA6, CCNF, SKP1, CBFB, POLE2, DSC1,
SLC25A15, ARHGEF40, GGCT, KLK7, PLAT, BTK, FGFR3, ASH2L, STOML2, ALG5, BMI1, AGT, LST1, RNF5, HADHA, CLC, MYO1B, MUC2, TMEM50B, MRPS18B, UGT2B28, HSD17B4, SET, TNC, BARD1,
PHF10, KLK5, MYO1D, CTSK, GATD3, ZBED5, NDUFB5, UFSP2, NAT2, DARS2, NDC80, PDLIM3, PRIM1, FBXO5, NDUFB6, FGFR1, ARID4A, COMMD8, CNIH4, NXT1, NUSAP1, CALML5, DCTN4, BORA, NPY1R,
SLC37A4, SARAF, RIDA, MKKS, COMMD10, MMADHC, PRKRA, DHFR, TCF12, TSPAN13, CD93, LMO2, COL18A1, UGT2B15, GUCY1A1, TRMT13, FCGR2A, ATP10B, CYFIP2, METRN, HSDL2, DEPDC1, COL10A1, MTHFD1, L1TD1,
TMEM126B, CLCA1, ADGRG2, GPSM2, ADD3, SLC35A5, GINS1, DIP2C, STEAP1B, GSTO1, TDO2, AK4, SNRPG, CAD, HLA-DPA1, CD99, DMAC2L, NTS, POF1B, NUDT21, COL3A1, S100B, THY1, ARSL, HMGCS1

Decreased expression (250):
TIMM22, COG7, FIS1, KRT19, HSPB1, TNFSF10, KRT7, EYA2, WDR7, TSPO, DHRS2, CXCL8, MYBPC1, BASP1, AKR1C2, STC2, GABRP, CCL20, AKR1B1, PTN, ZNF91, GNA11, S100A11, NEFH, PLK2,
PEG3, ASS1, LYN, HSPA1A, LTF, NEAT1, SCPEP1, NUPR1, HERPUD1, VAMP1, STXBP2, MPPED2, CPM, XIC, CYP1B1, AKR1C3, IFI27, MSMB, TIMM17B, PEG10, DNAJC2, SMURF2, MT1E, ATP5MF, PPP1R15A,
JUNB, TGM2, ELAPOR1, TNNC1, PENK, AKAP9, PERP, CAPG, PTK2B, TRRAP, KLHL24, SCGB2A1, S100P, GPX1, TGFA, ACTA1, ASNS, TTN, BIK, IL32, AKAP8, CUX1, CD177, RTN2, DNAJB2,
MMP7, HLA-DQA1, FBN2, FXYD3, SH3GLB2, PLD3, CERT1, RABAC1, WASL, UBA1, KLHL41, DUSP5, RPRD2, KRT14, MYL6B, KAZN, ZNF394, EFHD2, HK2, CRYAB, FTH1, POLR2J, IRS2, PRKAR2B, NDRG1,
AKR1C1, GABARAPL1, SMURF1, LGALS3BP, RIN2, PROM1, HLA-B, PLOD2, CSRP3, ANXA3, CKM, POLR2J2, ZKSCAN1, H1-2, SLC75A1, TENM1, EMX2, SLPI, ADRB2, IL6, CYBA, OSR2, DDIT3, DEPP1, MYL1,
RBM47, ECHDC2, PARP12, SMAD7, IKBKE, HMOX1, TXNIP, ARPC1B, MBOAT7, RELB, ACSL1, MINK1, TACSTD2, STAT6, SOD2, SLC1A3, ING3, EFR3A, CDKN1A, GNAS, XYLT1, KLF2, FLNA, RSRC1, CLDN10,
TYMP, TNNC2, CXCL13, TLE5, OPTN, NPY, VPS4B, YBX3, NFIL3, RRAGC, AKAP12, NFATC3, SYT1, DEPTOR, VAV3, RIOK3, TLK2, RRAS, PDE8B, AZGP1, ARMCX1, PDE4DIP, GADD45A, TCAF1, KRT13,
NAV3, GSDME, SV2B, COL6A3, IGFBP6, APOD, MSX1, SLC7A11, PITX3, RRAGD, SEM1, C3, BTG1, BPIFA1, PDE4A, MBL2, KRAS, KLHDC10, MUC5B, SAT1, CEBPG, KRT5, LTBR, MICAL1, ACTC1,
AZU1, HLA-A, TSPAN1, MAN1C1, NME5, PARM1, STK26, PCP4, VLDLR, COPS7A, LITAF, PDLIM4, RAB5B, ABCA5, MYL2, MYLIP, H2BC12, BTG2, MED22, FKBP11, EFNB2, STX18, FAM110B, CCN3, PLXND1,
GALNT1, SLC36A1, ARF5, KRT17, MXRA7, PRSS21, PALMD, RNF19B, MAGED1, TRIP6, PHLDA3, SNAPC1, MLF2, ALDH1A2, FHL1, IFRD1, FAXDC2, ZFAND5, F3, ANXA1, CCNG2, TIPARP, ZCCHC2, SYNE1, MVP

Link: https://ncbi.nlm.nih.gov/gene/718
